CPC001 PC3 6H-ub 165 fumarate-10.0
Homo sapiens, Enrichr library LINCS L1000 Chem Pert

Set type: genes differentially expressed after treatment with a drug or compound
Resource: https://clue.io/

Up-regulated or higher (21):
- ABCB6 (ATP binding cassette subfamily B member 6 (LAN blood group))
- ALDOA (aldolase, fructose-bisphosphate A)
- ARID4B (AT-rich interaction domain 4B)
- ATP8B2 (ATPase phospholipid transporting 8B2)
- BRD3OS (BRD3 opposite strand)
- CCNC (cyclin C)
- CD320 (CD320 molecule)
- CHML (CHM like Rab escort protein)
- FASTKD5 (FASTK mitochondrial RNA regulator 5)
- FERMT2 (FERM domain containing kindlin 2)
- HTR5A (5-hydroxytryptamine receptor 5A)
- IDUA (alpha-L-iduronidase)
- IFT81 (intraflagellar transport 81)
- IL16 (interleukin 16)
- ITSN1 (intersectin 1)
- KCNK5 (potassium two pore domain channel subfamily K member 5)
- LILRB3 (leukocyte immunoglobulin like receptor B3)
- MACIR (macrophage immunometabolism regulator)
- RPIA (ribose 5-phosphate isomerase A)
- SMYD3 (SET and MYND domain containing 3)
- XBP1 (X-box binding protein 1)

Down-regulated or lower (10):
- NUBP2 (NUBP iron-sulfur cluster assembly factor 2, cytosolic)
- BABAM2 (BRISC and BRCA1 A complex member 2)
- AKR1C1 (aldo-keto reductase family 1 member C1)
- DMP1 (dentin matrix acidic phosphoprotein 1)
- PDIA6 (protein disulfide isomerase family A member 6)
- SESN1 (sestrin 1)
- CLCNKB (chloride voltage-gated channel Kb)
- CACTIN (cactin, spliceosome C complex subunit)
- ATXN7L1 (ataxin 7 like 1)
- DSCR4 (Down syndrome critical region 4)
